Gene list: CC2D2A
Species: Homo sapiens
Database: Harmonizome dataset LINCS L1000 CMAP CRISPR Knockout Consensus Signatures
Description: coiled-coil and C2 domain containing 2A. This gene encodes a coiled-coil and calcium binding domain protein that appears to play a critical role in cilia formation. Mutations in this gene cause Meckel syndrome type 6, as well as Joubert syndrome type 9. Alternative splicing results in multiple transcript variants. [provided by RefSeq, Sep 2009] (NCBI Entrez Gene Database, 57545)
Link: https://ncbi.nlm.nih.gov/gene/57545
Set type: gene perturbation
Association: gene-gene associations by differential expression of gene A following perturbation of gene B
Measurement: gene expression by L1000 assay

Increased expression (249):
HSPA1A, S100A8, S100A9, STXBP2, TNFSF10, CHAC1, COG7, SLPI, IL32, ATP6V1D, NUDT9, CXCL8, S100A7, TNNT1, MBOAT7, MARCKS, METRN, ANXA1, ANXA3, EGR1, HSPH1, KRT7, CITED2, KRT23, RIPOR2,
RRAGD, ZNF652, GUSBP3, LY96, IFIT3, GOLGA8A, ABLIM1, ATF3, CSTA, LXN, LGALS3BP, MVP, CARMIL1, CYP4B1, CDKN1A, SERPINB2, EGR2, SPRR3, TYMP, ISG15, FOLR1, IFI27, ZYX, TM4SF1, HSPA6,
FAIM, RRS1, CD55, IER5, LGALS13, SCGB2A1, SLC5A6, BST2, PRSS21, EVI2A, LUM, TFRC, NCF2, MYOF, FOSB, VLDLR, SFRP1, TEX10, SORT1, RABAC1, SCARB2, TNNC1, FABP4, EIF5, OXTR,
PODXL, RASGRP1, RSL1D1, GAS1, PDZK1IP1, IER2, TENT5A, RTN2, MAP1LC3B, MB, MNDA, PLIN3, TPM4, TMEM45A, ASNS, MPO, TAGLN, VAMP8, FABP5, HOMER1, ATP6V0E1, KYNU, MAGEA3, PPA1, ELF1,
TACSTD2, SLC38A2, RPS27L, ETHE1, HPGD, COL10A1, FZD6, TARP, IFIT1, PLK2, YPEL5, FCN1, TRIM16, DCN, MT1X, CTSG, PI3, LOX, STC2, ZKSCAN1, GABRP, LAMP3, F2RL1, UBFD1, MID1IP1,
MMP11, CRABP2, WWC1, FGF9, DHX32, CTTN, PPP1R15A, BEX4, IL17RA, GCH1, DHRS2, TNFAIP3, HACD1, RGS10, HSPE1, RBMS1, MUC16, RELB, PIK3CD, SEMA3C, CD36, ADO, NFKBIA, SLC6A14, SH3YL1,
SLC31A2, CFD, CCDC6, TNIP1, KRT18, SLC7A7, POLDIP2, HK2, RASSF2, CCNA2, GATA6, PTGS2, CYB5R1, PLPP2, FXYD3, TP53I3, ANXA2P2, HCK, CARHSP1, IFI30, AIM2, NRBF2, CA2, EEF1A2, FSTL3,
NLRP2, CRYAB, HSPD1, IFITM1, MOAP1, EIF5A, MT1F, HOMER3, PADI2, GDE1, ISG20, ATP6V1C1, MYO1C, CXCL13, HERC5, OASL, PHF11, SERPINB1, ZFAND5, H2BC5, CALB1, CRISP3, GALNT6, ARHGEF3, SAT1,
C21orf91, CYTIP, MT2A, HECA, H2AC6, EIF2S3, ZNF665, THBS1, MSL1, ITGAM, WARS1, COL11A1, JUNB, MRPL33, TPD52L1, CCNG1, BCL2A1, CD53, SERPINA5, TSC22D2, SELL, SULT1A1, CHMP1B, NT5C2, CRABP1,
DNAJC12, GASK1B, NDUFAB1, GREM1, RAB9A, GOLM1, CRK, NCOA3, SCAF11, ZDHHC24, EEIG1, TFAP2C, IFI6, SOX11, KRT81, CLDN7, PPID, PNMA1, APOBEC3A, IL1RN, PRSS8, MED6, TNFRSF12A, NPIPB3

Decreased expression (249):
SPRED2 RGS5 IGFBP5 HMGCS1 FGFR3 BMP4 PCP4 TXLNA A2M MAOA COPS7A RPS4Y1 ACAT2 PSMD4 ALDH2 SFTPB RAPSN BCHE CCND2 CDC20 FCGBP NFATC3 KANK2 SERPINF1 SLIT2
EPS8 SMTN CXCL14 OLFM4 PLPP1 MFHAS1 XPO7 TSPAN7 CD9 CIT SPRY1 ZBTB18 SFTPA2 RCAN2 ENPP4 ANPEP LRP4 SDC2 GPX3 SELENOP TGFBI SPARCL1 PLN HMGB1 PER2
FASN CD320 AQP1 UAP1 MYH11 TMT1A SPARC DEGS1 LAMC1 THY1 COLEC12 CNPY3 NAV2 H1-0 COL4A3 PCCA FBLN2 CHKB PLPP3 AGR2 OLFM1 VCAM1 RBPMS ZNF423 SPRY2
SCRG1 GPSM2 FBXO11 PRUNE2 PDZRN4 CTSK ARHGEF10 FABP1 LSS TNS1 DCXR PSD3 ADIRF TNC ADGRF5 RXRA CCNF DDAH1 TIMP3 PRKD3 PTP4A2 TMEM176B CDH1 CP FADS1
ABCD3 IGFBP1 TMEM38B SPRY4 MCM5 SLC3A1 CD302 ITM2C HDAC1 GCLC NUCKS1 PCOLCE2 ITGB4 APLNR NEIL3 SLC29A1 FANCL PRKDC FERMT1 RAB40B TPSAB1 LAMA4 TNS3 NDC80 PRKCA
SNX1 ABCC3 SLC37A4 KIF18B PTCH1 BAD NSD2 ALDH1L1 SHOX2 SLC6A1 SLC47A1 TGFB1I1 LGR5 AOC1 TMEM255A PEX5 CTDSPL LBR SUSD5 AGTR1 SKP2 ITGB3BP GNAL PTP4A3 AKR7A2
DPP6 GPR88 ISL1 VAMP1 ASCL1 TRMT5 PLEKHA5 BEX1 FBXO5 FOXF1 CLCA1 MATN2 PER3 RAMP1 PDLIM4 SYNM KCTD9 CYP4F3 FDPS TBL1X LGALS4 HOXC10 FBXO3 REG1A ZBTB16
FOXM1 DPM3 APLP2 RTN1 CDC42EP3 C1R ITGA6 HS3ST1 MDC1 SRC CBX5 POLD2 RASL12 PTPRD ABCC4 FHL1 CYP39A1 OGFOD3 PTGFR ANP32E STK26 GAL ATP11B DDX39A ADAMTSL3
INTS1 WFS1 ARHGEF9 AMT HOPX KDM5D RNASE1 MGP SDC3 NEK2 KCNAB1 CYP2E1 PSMD13 COL1A2 SRPRA HADHA ECI2 NELL1 KCND3 FGFR1 EPHX2 TMEM106C ZNF274 PLAT FXYD2
KAT2B TTC38 TIMP4 KIF1A DKFZP586I1420 MAOB ARG1 FBXL7 ZSCAN18 DVL1 ADGRL3 GLO1 RRBP1 ITIH1 SERPINF2 ARG2 NR3C2 FXYD6 RNF43 FAM149A SLC23A2 GNG12 PRRX1 NBL1
